CPC006 PC3 6H-BRD-K41859756-10.0
Homo sapiens, Enrichr library LINCS L1000 Chem Pert

Set type: genes differentially expressed after treatment with a drug or compound
Resource: https://clue.io/

Up-regulated or higher (109):
- ABCA5 (ATP binding cassette subfamily A member 5)
- ABHD2 (abhydrolase domain containing 2, acylglycerol lipase)
- ABR (ABR activator of RhoGEF and GTPase)
- ACP1 (acid phosphatase 1)
- ACTN2 (actinin alpha 2)
- ADH5 (alcohol dehydrogenase 5 (class III), chi polypeptide)
- AKAP8L (A-kinase anchoring protein 8 like)
- ASRGL1 (asparaginase and isoaspartyl peptidase 1)
- ATP11B (ATPase phospholipid transporting 11B (putative))
- ATP2B2 (ATPase plasma membrane Ca2+ transporting 2)
- AURKA (aurora kinase A)
- BBLN (bublin coiled coil protein)
- BSPRY (B-box and SPRY domain containing)
- C2CD5 (C2 calcium dependent domain containing 5)
- C5 (complement C5)
- CASP8 (caspase 8)
- CASQ2 (calsequestrin 2)
- CCL25 (C-C motif chemokine ligand 25)
- CDH3 (cadherin 3)
- CDHR1 (cadherin related family member 1)
- CFAP410 (cilia and flagella associated protein 410)
- CHST5 (carbohydrate sulfotransferase 5)
- CNGB3 (cyclic nucleotide gated channel subunit beta 3)
- CNTN1 (contactin 1)
- CPED1 (cadherin like and PC-esterase domain containing 1)
- CRISP3 (cysteine rich secretory protein 3)
- CRK (CRK proto-oncogene, adaptor protein)
- CRTAP (cartilage associated protein)
- CYP2W1 (cytochrome P450 family 2 subfamily W member 1)
- CZIB (CXXC motif containing zinc binding protein)
- DICER1 (dicer 1, ribonuclease III)
- DIMT1 (DIM1 rRNA methyltransferase and ribosome maturation factor)
- DMAC2 (distal membrane arm assembly component 2)
- DNMT3L (DNA methyltransferase 3 like)
- DSG2 (desmoglein 2)
- DVL1 (dishevelled segment polarity protein 1)
- ENSA (endosulfine alpha)
- EPAS1 (endothelial PAS domain protein 1)
- EPN2 (epsin 2)
- ERLIN1 (ER lipid raft associated 1)
- FERRY3 (FERRY endosomal RAB5 effector complex subunit 3)
- FNBP1 (formin binding protein 1)
- FRS3 (fibroblast growth factor receptor substrate 3)
- FSCN1 (fascin actin-bundling protein 1)
- GADD45A (growth arrest and DNA damage inducible alpha)
- GDI2 (GDP dissociation inhibitor 2)
- GID8 (GID complex subunit 8 homolog)
- GLO1 (glyoxalase I)
- GNG12 (G protein subunit gamma 12)
- GYG1 (glycogenin 1)
- HNRNPH2 (heterogeneous nuclear ribonucleoprotein H2)
- HSD17B11 (hydroxysteroid 17-beta dehydrogenase 11)
- HSP90B1 (heat shock protein 90 beta family member 1)
- HSPG2 (heparan sulfate proteoglycan 2)
- HSPH1 (heat shock protein family H (Hsp110) member 1)
- IDUA (alpha-L-iduronidase)
- IGHM (immunoglobulin heavy constant mu)
- ITGB5 (integrin subunit beta 5)
- JUN (Jun proto-oncogene, AP-1 transcription factor subunit)
- LMO4 (LIM domain only 4)
- MAIP1 (matrix AAA peptidase interacting protein 1)
- MAPKAPK5-AS1 (MAPKAPK5 antisense RNA 1)
- MELK (maternal embryonic leucine zipper kinase)
- NQO2 (N-ribosyldihydronicotinamide:quinone dehydrogenase 2)
- NREP (neuronal regeneration related protein)
- OSER1 (oxidative stress responsive serine rich 1)
- PHGDH (phosphoglycerate dehydrogenase)
- PKLR (pyruvate kinase L/R)
- PLS1 (plastin 1)
- PLSCR2 (phospholipid scramblase 2)
- PLXDC1 (plexin domain containing 1)
- PLXNA1 (plexin A1)
- PLXNB1 (plexin B1)
- PODXL (podocalyxin like)
- POLD4 (DNA polymerase delta 4, accessory subunit)
- POLG2 (DNA polymerase gamma 2, accessory subunit)
- PRB1 (proline rich protein BstNI subfamily 1)
- PRKAG2 (protein kinase AMP-activated non-catalytic subunit gamma 2)
- PTK2B (protein tyrosine kinase 2 beta)
- RFPL2 (ret finger protein like 2)
- RFX1 (regulatory factor X1)
- RIMS2 (regulating synaptic membrane exocytosis 2)
- RITA1 (RBPJ interacting and tubulin associated 1)
- RPA2 (replication protein A2)
- RPL18 (ribosomal protein L18)
- RPL39L (ribosomal protein L39 like)
- SERPINB3 (serpin family B member 3)
- SGF29 (SAGA complex associated factor 29)
- SIKE1 (suppressor of IKBKE 1)
- SLC25A13 (solute carrier family 25 member 13)
- SLC29A1 (solute carrier family 29 member 1 (Augustine blood group))
- SLC30A10 (solute carrier family 30 member 10)
- SLC38A6 (solute carrier family 38 member 6)
- SLC38A7 (solute carrier family 38 member 7)
- SNTB2 (syntrophin beta 2)
- SPPL2B (signal peptide peptidase like 2B)
- SQLE (squalene epoxidase)
- SRC (SRC proto-oncogene, non-receptor tyrosine kinase)
- SRGN (serglycin)
- SRPK3 (SRSF protein kinase 3)
- SSTR3 (somatostatin receptor 3)
- STIMATE (STIM activating enhancer)
- TRAM2 (translocation associated membrane protein 2)
- ZNF586 (zinc finger protein 586)
- ZSCAN5A (zinc finger and SCAN domain containing 5A)
- ZSWIM1 (zinc finger SWIM-type containing 1)
- ZWINT (ZW10 interacting kinetochore protein)
- ZXDB (zinc finger X-linked duplicated B)
- ZXDC (ZXD family zinc finger C)

Down-regulated or lower (39):
ABCC6, ABCC8, ADAP2, ADCK2, AMDHD2, ANKRA2, ARHGAP35, ARID5B, ASAP2, ASMT, ATF1, ATP2B1, ATP6V0A1, ATP6V0E1, BZW1, CARMIL1, CEP164, CLDN7, CTRL, DDX17, DNAH6, DPYSL4, DRD1, ECPAS, EPB41L2,
ERAP1, EXOG, F7, FBXO5, HAMP, HNRNPH3, ILK, INTS3, KIAA0319L, LINC01565, NOS3, RAB3GAP2, SLC17A7, SPAG7
